Signature: DECITABINE
Species: Homo sapiens
Database: PTMsigDB
Category: sites that change under a drug in P100 assays

Proteins with sites that go up (78):
- A9Z1X7: S778 up
- ABI1 (abl interactor 1): S225 up
- AHDC1 (AT-hook DNA binding motif containing 1): S846 up; S849 up
- AKAP12 (A-kinase anchoring protein 12): S514 up
- AKAP13 (A-kinase anchoring protein 13): S1929 up
- ARHGEF17 (Rho guanine nucleotide exchange factor 17): S546 up
- ASAP3 (ArfGAP with SH3 domain, ankyrin repeat and PH domain 3): S286 up
- ASF1B (anti-silencing function 1B histone chaperone): S198 up
- BAG3 (BAG cochaperone 3): S173 up
- CARHSP1 (calcium regulated heat stable protein 1): S30 up
- CCT8 (chaperonin containing TCP1 subunit 8): S317 up
- CEP350 (centrosomal protein 350): S1648 up
- CWC22 (CWC22 spliceosome associated protein): S829 up
- DPF2 (double PHD fingers 2): S142 up
- DSN1 (DSN1 component of MIS12 kinetochore complex): S58 up
- DUT (deoxyuridine triphosphatase): S4 up
- EHD2 (EH domain containing 2): S468 up
- EIF4B (eukaryotic translation initiation factor 4B): S192 up
- EIF4G3 (eukaryotic translation initiation factor 4 gamma 3): S1131 up
- EPB41L5 (erythrocyte membrane protein band 4.1 like 5): S348 up
- EPS8 (EGFR pathway substrate 8, signaling adaptor): S659 up
- FAM111A (FAM111 trypsin like peptidase A): S62 up
- FSD1 (fibronectin type III and SPRY domain containing 1): S313 up
- GLI2 (GLI family zinc finger 2): S970 up
- GORASP2 (golgi reassembly stacking protein 2): T222 up
- GPS1 (G protein pathway suppressor 1): S474 up
- H1-10 (H1.10 linker histone): S2 up; S31 up
- KAT5 (lysine acetyltransferase 5): S199 up
- KLF2 (KLF transcription factor 2): S248 up; T244 up
- LDB1 (LIM domain binding 1): S302 up
- LIMD1 (LIM domain containing 1): S277 up
- LMNB1 (lamin B1): S23 up; S393 up
- LMO7 (LIM domain 7): S751 up
- MAP1B (microtubule associated protein 1B): T1949 up
- MAP7D1 (MAP7 domain containing 1): S232 up
- MARCKSL1 (MARCKS like 1): S36 up
- MCM4 (minichromosome maintenance complex component 4): S120 up
- MICAL3 (microtubule associated monooxygenase, calponin and LIM domain containing 3): S1221 up
- MICALL1 (MICAL like 1): S471 up
- MYBBP1A (MYB binding protein 1a): S1308 up
- NCOA3 (nuclear receptor coactivator 3): S857 up
- NHSL1 (NHS like 1): S1089 up
- NOL7 (nucleolar protein 7): S133 up
- NOLC1 (nucleolar and coiled-body phosphoprotein 1): S538 up
- NPM1 (nucleophosmin 1): T199 up
- PAK4 (p21 (RAC1) activated kinase 4): S104 up
- PDCD5 (programmed cell death 5): S119 up
- PHF3 (PHD finger protein 3): S1898 up
- PHF8 (PHD finger protein 8): S1021 up
- PIGK (phosphatidylinositol glycan anchor biosynthesis class K): S142 up
- PPIP5K2 (diphosphoinositol pentakisphosphate kinase 2): S1006 up
- PRKD2 (protein kinase D2): S197 up
- PRP4K (pre-mRNA processing factor kinase PRP4K): Y849 up
- PUM1 (pumilio RNA binding family member 1): S209 up
- RAP1GAP2 (RAP1 GTPase activating protein 2): S507 up
- RB1 (RB transcriptional corepressor 1): T821 up
- RBM15B (RNA binding motif protein 15B): S562 up
- RPLP1 (ribosomal protein lateral stalk subunit P1): S104 up
- RRP15 (ribosomal RNA processing 15 homolog): T19 up
- SHROOM3 (shroom family member 3): S910 up
- SIPA1L1 (signal induced proliferation associated 1 like 1): S1127 up
- SLC9A1 (solute carrier family 9 member A1): S693 up
- SMG7 (SMG7 nonsense mediated mRNA decay factor): S781 up
- SMG9 (SMG9 nonsense mediated mRNA decay factor): S53 up
- SP1 (Sp1 transcription factor): S7 up
- SRRM2 (serine/arginine repetitive matrix 2): S1694 up; S2581 up; S2702 up
- STK10 (serine/threonine kinase 10): T952 up
- THRAP3 (thyroid hormone receptor associated protein 3): S248 up
- TIMELESS (timeless circadian regulator): S1173 up
- TLE3 (TLE family member 3, transcriptional corepressor): S217 up
- TRIM28 (tripartite motif containing 28): S501 up
- TRIM33 (tripartite motif containing 33): S1119 up
- USP20 (ubiquitin specific peptidase 20): S413 up
- WBP11 (WW domain binding protein 11): S237 up
- WNK1 (WNK lysine deficient protein kinase 1): S2372 up
- XRCC1 (X-ray repair cross complementing 1): S241 up
- ZNF185 (zinc finger protein 185 with LIM domain): S465 up
- ZNF638 (zinc finger protein 638): S605 up

Proteins with sites that go down (51):
- EDC3 (enhancer of mRNA decapping 3): S161 down
- PHC3 (polyhomeotic homolog 3): S842 down
- IGF2R (insulin like growth factor 2 receptor): S2409 down
- CHAMP1 (chromosome alignment maintaining phosphoprotein 1): S386 down
- CSPP1 (centrosome and spindle pole associated protein 1): S459 down
- ERRFI1 (ERBB receptor feedback inhibitor 1): S369 down
- FOXK1 (forkhead box K1): S101 down
- CCNYL1 (cyclin Y like 1): S105 down
- PRPSAP1 (phosphoribosyl pyrophosphate synthetase associated protein 1): S177 down
- RPLP0 (ribosomal protein lateral stalk subunit P0): S304 down
- PPIG (peptidylprolyl isomerase G): S687 down
- WDR43 (WD repeat domain 43): S77 down
- PHF6 (PHD finger protein 6): S155 down
- RBM26 (RNA binding motif protein 26): S127 down
- KIF1B (kinesin family member 1B): S1454 down
- HDGFL2 (HDGF like 2): S454 down
- AKIRIN2 (akirin 2): S21 down
- SLBP (stem-loop histone mRNA binding protein): S7 down
- GNL3L (G protein nucleolar 3 like): S465 down
- RFC1 (replication factor C subunit 1): T506 down
- SLC20A2 (solute carrier family 20 member 2): S324 down
- WASL (WASP like actin nucleation promoting factor): S430 down
- PKP3 (plakophilin 3): S95 down
- CTNND2 (catenin delta 2): S276 down
- OBI1 (ORC ubiquitin ligase 1): S210 down
- CTPS1 (CTP synthase 1): S562 down
- SPATS2L (spermatogenesis associated serine rich 2 like): S135 down
- LRWD1 (leucine rich repeats and WD repeat domain containing 1): S243 down
- LMNA (lamin A/C): S22 down
- RABGAP1 (RAB GTPase activating protein 1): S42 down
- DCAF1 (DDB1 and CUL4 associated factor 1): S1000 down
- RSF1 (remodeling and spacing factor 1): S570 down
- DBNL (drebrin like): S269 down
- CSNK2B (casein kinase 2 beta): S209 down
- METTL14 (methyltransferase 14, N6-adenosine-methyltransferase non-catalytic subunit): S399 down
- UBAP2L (ubiquitin associated protein 2 like): S609 down
- TNS3 (tensin 3): T632 down
- RGPD3 (RANBP2 like and GRIP domain containing 3): T800 down
- CAD (carbamoyl-phosphate synthetase 2, aspartate transcarbamylase, and dihydroorotase): S1859 down
- ATRX (ATRX chromatin remodeler): S704 down
- ARHGEF5 (Rho guanine nucleotide exchange factor 5): S11 down
- SHROOM2 (shroom family member 2): S974 down
- RBM27 (RNA binding motif protein 27): S120 down
- PTDSS1 (phosphatidylserine synthase 1): S442 down
- SPTBN1 (spectrin beta, non-erythrocytic 1): S2102 down
- CDYL (chromodomain Y like): S149 down
- PIMREG (PICALM interacting mitotic regulator): S129 down
- ZC3H11A (zinc finger CCCH-type containing 11A): T321 down
- HNRNPU (heterogeneous nuclear ribonucleoprotein U): S4 down
- DLG5 (discs large MAGUK scaffold protein 5): S1000 down
- AHNAK (AHNAK nucleoprotein): S4903 down

Proteins with sites that go both ways (7):
- CEP170 (centrosomal protein 170): S359 up; S446 down; S1198 down
- CTNND1 (catenin delta 1): T310 up; S320 down
- MPRIP (myosin phosphatase Rho interacting protein): T542 down; S977 up
- MYO9B (myosin IXB): T1346 up; S1290 down
- PLEC (plectin): S4382 up; S4626 down
- RPS6 (ribosomal protein S6): S236 down; S240 up
- ZC3H18 (zinc finger CCCH-type containing 18): S487 down; S868 up
